Tomivosertib_HepG2/C3A
Homo sapiens, Harmonizome dataset Tahoe Therapeutics Tahoe 100M Perturbation Atlas

Tomivosertib perturbation in HepG2/C3A cell line (Tahoe Therapeutics)

Set type: drug perturbation
Association: gene-drug perturbation associations by differential expression of gene following drug perturbation
Measurement: gene expression by RNA-seq

Increased expression (100):
SERPINA1, HSP90AB1, PLCB1, PDLIM5, SAMD4A, HIVEP2, MT2A, DSPP, IGFBP1, SVIL, CCL20, APLP2, DST, C3, DCBLD2, HSPD1, IGF2BP2, DDIT4, HSP90AA1, RPS6, EEF2, QKI, SRRM1, RPS12, NFAT5,
ARIH1, TLE4, VMP1, LRRTM4, CSGALNACT2, INTS6, CLIC4, LCOR, EXT1, CRIM1, FKTN, ACSL5, TOP1, EPS8, BNIP3, BCL2L1, ANKRD11, PSME4, PLIN2, ITGA2, SRGAP1, DTNA, AGAP1, DIAPH1, EIF4G2,
NEDD4L, DSTN, NFKBIA, GMDS, BRD2, ZFP36, FERMT2, PICALM, FAM107B, H1-0, CPE, RPS8, PHF3, CTNNAL1, RPL26, ZSWIM6, LIMS1, MAN1A1, SLC38A2, MT1G, ABTB2, POTEF, ARHGAP26, BAIAP2L1, RABGAP1L,
PSMD14, PTPRK, GBE1, MAP4K3, EIF2AK1, SMURF2, PAWR, GLS2, MCU, EIF1, ADARB1, KMT2C, KIF21A, BNIP3L, EXOC6B, SPATS2L, GPBP1, SHB, SOX9, MTHFD2, AHR, PRRC2C, ZBTB38, NCKAP1, PEAK1

Decreased expression (100):
IGF2 TPT1 CP HSP90B1 AKAP12 APOA2 FNDC3B GPC3 ACSL4 ZMYND8 SERPINE1 TM4SF1 PTTG1IP VPS54 EML4 RPLP1 SLC7A2 TFPI FN1 KDM3A SPTBN1 ATP1B1 NDRG1 PLOD2 SORL1
RPS24 RPL34 SCD OSMR RBM39 RPL35A ELL2 ERRFI1 MAML2 PEG3 EHBP1 GDF15 MSI2 HSPA5 GNAS TMSB10 ENO1 FERMT1 NPR2 NPAS2 LRMDA PGK1 TRIO PRAG1 IER3
GCC2 A2M RRBP1 RNASET2 ATP10A ZFHX3 WDR45B DDX5 RPL37 EPAS1 RAPGEF1 RPL38 ARHGAP21 TBC1D22A TMEM123 PABPC1 NEDD9 TMEM51 CTSB MALT1 GK BABAM2 ARFGEF3 ARFGEF2 SOX5
PDGFB MTUS1 ERO1A KHDRBS1 CEBPD RNF19A AMBP LOC112694756 RPL11 IFITM1 ITGA1 MARCHF6 RAB1A TBC1D8 RPL28 RAPGEF5 MYL12A CALR APOA1 NGLY1 PTPN12 HMGA1 PARP4 PERP ESF1
